CHEK1 KD HUMAN GSE54268 SAMPLE 692
Homo sapiens, KEA3, kinase perturbations GEO library

Content: genes that change after a single kinase is perturbed (GEO study)

Genes (408):
ABCB6, ABCC2, ABCC3, ACAA2, ACKR3, ACOX2, ACSL1, ADGRF1, AGR2, AIF1L, AKR1B1, AKR1B10, AKR1B15, AKR1C2, AKR1C3, AKR1C4, ALDH3A1, ALDH3A2, ALDH5A1, ANGPT1, ANKRD22, ANKRD33, ANPEP, APRT, ARHGAP32,
ARID5B, ARK2C, ARL14, ASS1, ATOSA, ATP1B1, ATP5MK, ATP6AP1, ATP6V0D1, ATP6V0E2, ATP6V1B1, AZGP1, BAIAP2L2, BAMBI, BCKDHA, BCL3, BCL6, BGN, BHLHE40, BHLHE41, BNIP3L, BRI3, BSPRY, BTG1, C1QTNF1,
C5orf46, CA2, CA9, CALB2, CAMK2G, CBLB, CCL20, CCNG2, CD14, CD163L1, CD70, CDC42EP4, CDH2, CEACAM1, CEACAM6, CEBPB, CELSR3, CFB, CFD, CHCHD10, CHD9, CHST15, CHURC1, CITED2, CKLF,
CLCA2, CLCF1, CLCN7, CLDN1, CLDN8, CLIC3, CLN3, CNFN, COBL, COL8A1, COX7A1, COXFA4L3, CPA4, CPVL, CRABP2, CREBRF, CREG1, CRIP1, CSGALNACT1, CST6, CSTB, CTSD, CTSH, CTSO, CTXN1,
CXADR, CXCL8, CXXC5, CYB5A, CYBA, CYBRD1, CYP1A1, CYP1B1, CYP24A1, CYP26B1, CYP4X1, DBNDD1, DDIT4L, DECR1, DECR2, DEFB1, DENND11, DENND2D, DIO2, DNAL4, DPP7, DSC2, E2F2, ECH1, ECHDC3,
ELF3, ELL3, EMP3, EPDR1, EPHX1, EPHX4, ERVMER34-1, ETFB, ETFDH, EVPL, EXT1, F12, FABP4, FAM234A, FBP1, FBXL16, FBXO32, FGF2, FOXQ1, FTH1, FTH1P3, FTL, FXYD3, GABARAPL1, GABRE,
GBP2, GCHFR, GCNT3, GDF15, GDPD3, GLB1L2, GLRB, GLRX, GLS, GNE, GPNMB, GPX2, GSE1, GSTK1, H1-2, H2AC19, H2AJ, HBP1, HES4, HMGCS2, HOXA10, HOXA5, HOXA9, HS6ST2, HSBP1,
HSPA1B, HTATIP2, IDH1, IDH2, IFNGR1, IGFBP3, IGIP, IL17C, IL6, IMPA2, IRF2BPL, IRX3, IRX5, ITGB2, ITM2C, KIF13B, KLHL24, KLK5, KRT15, KRT24, KRT80, KRTCAP3, KYNU, LAGE3, LAPTM4B,
LCN2, LCP1, LEMD1, LGALS7B, LIMCH1, LOC644936, LOC93622, LOX, LPL, LRP3, LXN, LY6E, LYPD3, MAFB, MALL, MANSC1, MAP1LC3B, MAPK3, MARCKSL1, MBOAT7, MFGE8, MFSD1, MGP, MGST2, MIR100HG,
MLLT11, MSLN, MSRB1, MSRB2, MUC1, MVP, MXD4, MYEOV, MYLIP, NAMPT, NAT14, NCCRP1, NCOA7, NDUFA3, NHERF1, NICN1, NINJ1, NIPSNAP1, NMB, NME3, NME4, NOTCH3, NOX5, NPEPL1, NQO1,
NR4A2, NRBP2, NUCB1, NUP210, NUPR1, OSGIN2, OXR1, P3H2, PADI4, PAM, PAPPA, PCED1B, PCMTD1, PCOLCE2, PCSK5, PDK4, PDZK1IP1, PFKFB4, PGD, PI3, PINK1, PIR, PITX1, PKM, PLAAT3,
PLAAT4, PLAC8, PLCXD3, PLOD1, PLPP2, PLXDC2, PNLIPRP3, POGLUT3, PROM2, PSCA, PTGS2, PTK6, PTMS, PTOV1, QPCT, RAB26, RAB40B, RAP1GAP, RARRES1, RBM47, RDH10, RERG, RGCC, RHBDD2, RHBDF1,
RNA18S5, RNASET2, RNF24, RNF44, ROS1, RPL28, RRAS, RRM2B, S100A4, S100A7, S100A8, S100A9, S100P, SAT1, SCARNA9, SCG5, SCOC, SCPEP1, SDCBP, SEL1L3, SEMA3C, SEMA6A, SERPINA3, SERPINB4, SERPINE2,
SH3PXD2B, SHROOM3, SIX5, SLC11A2, SLC16A4, SLC16A5, SLC25A37, SLC33A2, SLC35E2B, SLC38A2, SLC44A3, SLC67A1, SLC6A14, SLITRK6, SLPI, SMIM14, SMIM19, SNCAIP, SNORA12, SNORD13, SOD2, SOX4, SPOCK1, SPRR1A, SPRR1B,
SPTSSA, SQSTM1, SRGN, STC1, STC2, SYNE4, TBL1X, TCN1, TCTN1, TEAD2, TENT5A, TIMP2, TLR1, TM7SF2, TMC4, TMC6, TMEM106B, TMEM125, TMEM134, TMEM139, TMEM187, TMEM205, TMEM219, TMEM42, TMEM45A,
TMT1A, TNC, TNFAIP2, TNFRSF11B, TNFRSF21, TNFSF9, TNS3, TP53INP1, TRAP1, TRAPPC6A, TRIB2, TRIM2, TSKU, TST, TTYH3, TXNIP, TYMP, UBE2D4, UBR5, VASN, VCAN, VGF, VSIG10L, WFDC2, WIPI1,
WNT5A, XIST, YPEL3, YPEL5, ZC3H12A, ZFP90, ZFPM1, ZNF428
